Experiment: SPDEF KD HUMAN GSE40985 CREEDSID GENE 2606 UP
Species: Homo sapiens
Database: ChEA3 benchmark signatures
Content: genes that go up after a single transcription factor is knocked out, knocked down or overexpressed (GEO study)

Genes (350):
LINC00623, TMEM45A, JUNB, GOLT1A, FRMD6, EPHA4, N4BP3, ABCC2, IRF7, EIF2AK2, MTCL1, PARP12, TMEM158, ADM, HMOX1, TAP2, TUBA1A, ATP10D, DUSP10, MAP3K14, GPAT3, SNHG1, CCL5, LACTB, UGT1A4,
MAP1B, PLA2G4C, TMEM140, GSTM4, ST3GAL1, AQP3, IRF6, CDYL2, PHLDB2, SLC31A2, SESN2, FHOD3, PALLD, RELB, SHISA2, GADD45A, OTUD1, KRT17, GSTM2, LAMB3, IFI44L, ENC1, TNFAIP8, ARC, GPR87,
SERTAD1, MGP, KLHDC7B, SNAI2, PSME2, GRB10, TRIM47, IFI30, LIF, NMRAL2P, CYP24A1, ITGAV, DDIT3, ZC3H12A, GPNMB, TNFRSF10B, SERPINE1, IGFBP3, L1CAM, RAB32, SPSB1, AJUBA, MYD88, EFEMP1, NUAK1,
CAV1, OXTR, CMPK2, MSANTD3, WARS1, CDC42EP3, ALDH1A3, TRIB3, USP18, TMEM40, CDKN2B, KCNK2, COL5A2, SP100, IFIT3, ARL14, JAG1, CD59, CCNYL1, FABP5, IFITM3, NMI, RASD1, UBE2QL1, LYPD1,
PMEPA1, KCNN4, PPP1R15A, SP110, DIO2, TNFRSF21, LGALS3BP, RIGI, TRIM56, PARP9, HLA-G, DNM3, SLC7A11, EPAS1, FAT1, VMP1, NIBAN1, EGR1, TGFBI, IFIT1, IFFO2, SIK1, TUBA4A, GALNT6, SPOCK1,
ITGB6, PSMB8, COL18A1, CCN2, LARP6, GTPBP2, PXDC1, LRFN4, DTX3L, TRIM16, EDN1, GNAI1, APOD, MIR22HG, TNFAIP3, COL5A1, PNPT1, LIPG, UGT1A10, IFIT2, OASL, FAS, RBCK1, NTN4, CAMK1D,
FOXI1, SH3BP4, LOXL2, IRF9, TAF1D, IFI44, KLF10, IFNGR1, HSPB8, TIMP3, PCSK2, S1PR3, ACVR1, MGLL, ADGRF4, ADGRG1, PTGES, ATF3, SLCO2A1, ANXA8, IFITM1, COTL1, DDX60, LINC00052, KRT16,
PSMB9, RAI14, PYGL, STAT1, LINC00592, RGS2, NFIL3, IFI27, UPP1, AMIGO2, TRIB2, SERPINA3, ABCG2, COL16A1, JUN, PLEKHO1, ZNF165, KRT81, BMF, ETS2, SLC7A5, ARL15, RASGRP1, EPHA2, RND3,
HOMER3, MAP7D1, FSCN1, NDRG4, LAMP3, ZNF365, SNHG12, NT5E, PLSCR1, RHBDF2, ZYX, TRIM14, ANXA3, IRF1, HSD17B6, FADS3, FAM107B, ISG15, CHAC1, PLS3, TGFB2, RNF19B, LAP3, PAWR, SMKR1,
THBD, TAGLN, UBE2L6, SPHK1, KTN1, CCN1, DUSP5, CNN2, TMEM45B, LAMB1, CTSH, TAP1, IFITM2, ICAM1, TUBB6, SAMD9, CGA, KRT80, ID3, ADAR, GEM, PPP1R18, ABCC3, IFIH1, RCN1,
GSTM1, CXCL12, PLAU, NR2F1, ISG20, BCL2L11, CRIM1, PARP14, RAB39B, SLC16A1, PLAC8, ASS1, HLA-C, FLNA, BEX2, KLF6, RSAD2, KLK6, IFIT5, AHNAK2, DHRS2, CCN5, TFPI, F2RL1, CYP1A1,
C4orf54, BHLHE40, VEGFA, FILIP1L, SLCO3A1, GBP3, PLAAT4, HELZ2, CLDN1, COL4A6, HLA-B, IFI35, PHLDA3, GABBR2, GBP1, TNFRSF12A, NUPR1, CSRP1, PDLIM1, BAMBI, LHFPL2, TLR2, LAD1, FBN2, PLEKHG1,
IER5, SERPINE2, SCHIP1, MIR4435-2HG, GDF15, MYH9, RAB9A, IFI6, FAM47E, CLDN9, IER3, IL6, HLA-A, SAMD4A, HERC5, TGFBR2, ZFP36L1, NUAK2, OAS1, BST2, FSTL3, CD36, HTR1E, OAS2, MYO1B,
CLGN, CCR1, CDH3, SLC22A4, TFPI2, PRNP, S100A2, MAFF, SLC6A9, SLC3A2, OAS3, VTCN1, ITGA2, PIGA, DDX60L, FHL2, B2M, OPTN, ZNFX1, MAGI2, MYO1E, TSPAN5, BPGM, RHOV, UGT1A6
